Increased drug resistance in HK-2, polymyxin B 25.0 µM
Homo sapiens, BioGRID ORCS

Hit genes provide increased resistance to polymyxin B upon knock-out

Cells: HK-2 (Kidney Cell Line)
Setup: Drug Exposure, 28 Days, polymyxin B 25.0 µM
Phenotype: response to chemicals
Library: Brunello (human) (CRISPRn, knockout, Cas9)
Format: Pool, positive selection
Genes scored: 20109
Analysis: MaGeCK
Hit criterion: Score.2 (FDR) > 1.3
Study: Lu J (2022), PMID 35570209

Hits (86):
- KCNJ15 (potassium inwardly rectifying channel subfamily J member 15): Log2FC 6.82
- KCNJ16 (potassium inwardly rectifying channel subfamily J member 16): Log2FC 6.77
- TSC2 (TSC complex subunit 2): Log2FC 5.79
- MAU2 (MAU2 sister chromatid cohesion factor): Log2FC 5.53
- PDCD10 (programmed cell death 10): Log2FC 5.39
- KCTD5 (potassium channel tetramerization domain containing 5): Log2FC 5.1
- AP2S1 (adaptor related protein complex 2 subunit sigma 1): Log2FC 4.67
- NF2 (NF2, moesin-ezrin-radixin like (MERLIN) tumor suppressor): Log2FC 4.6
- SMARCA4 (SWI/SNF related BAF chromatin remodeling complex subunit ATPase 4): Log2FC 4.44
- KEAP1 (kelch like ECH associated protein 1): Log2FC 4.36
- SMG7 (SMG7 nonsense mediated mRNA decay factor): Log2FC 4.28
- FRYL (FRY like transcription coactivator): Log2FC 4.19
- AP2M1 (adaptor related protein complex 2 subunit mu 1): Log2FC 4.09
- CAND1 (cullin associated and neddylation dissociated 1): Log2FC 4
- DNM2 (dynamin 2): Log2FC 3.94
- PCYT2 (phosphate cytidylyltransferase 2, ethanolamine): Log2FC 3.87
- RNF40 (ring finger protein 40): Log2FC 3.77
- IL6ST (interleukin 6 cytokine family signal transducer): Log2FC 3.67
- SMARCB1 (SWI/SNF related BAF chromatin remodeling complex subunit B1): Log2FC 3.63
- TGFBR1 (transforming growth factor beta receptor 1): Log2FC 3.61
- ARHGAP29 (Rho GTPase activating protein 29): Log2FC 3.58
- HNRNPA1 (heterogeneous nuclear ribonucleoprotein A1): Log2FC 3.57
- HDAC3 (histone deacetylase 3): Log2FC 3.33
- PTGES3 (prostaglandin E synthase 3): Log2FC 3.24
- SRRD (SRR1 domain containing): Log2FC 3.23
- RALGAPB (Ral GTPase activating protein non-catalytic subunit beta): Log2FC 3.21
- TEDC1 (tubulin epsilon and delta complex 1): Log2FC 3.21
- MTF1 (metal regulatory transcription factor 1): Log2FC 3.15
- NPEPPS (aminopeptidase puromycin sensitive): Log2FC 3.07
- SELENOI (selenoprotein I): Log2FC 3.07
- HNRNPD (heterogeneous nuclear ribonucleoprotein D): Log2FC 3.04
- TSC1 (TSC complex subunit 1): Log2FC 3.02
- ARID1A (AT-rich interaction domain 1A): Log2FC 3.01
- CMIP (c-Maf inducing protein): Log2FC 3.01
- LARP7 (La ribonucleoprotein 7, transcriptional regulator): Log2FC 2.91
- TGFBR2 (transforming growth factor beta receptor 2): Log2FC 2.88
- BPTF (bromodomain PHD finger transcription factor): Log2FC 2.88
- DRAP1 (DR1 associated protein 1): Log2FC 2.84
- DR1 (down-regulator of transcription 1): Log2FC 2.79
- PCGF1 (polycomb group ring finger 1): Log2FC 2.72
- PTPA (protein phosphatase 2 phosphatase activator): Log2FC 2.71
- TUBD1 (tubulin delta 1): Log2FC 2.71
- CYLD (CYLD lysine 63 deubiquitinase): Log2FC 2.7
- TIPRL (TOR signaling pathway regulator): Log2FC 2.69
- EIF3K (eukaryotic translation initiation factor 3 subunit K): Log2FC 2.67
- MYO9A (myosin IXA): Log2FC 2.64
- DGKD (diacylglycerol kinase delta): Log2FC 2.6
- DHX29 (DExH-box helicase 29): Log2FC 2.59
- HEXIM1 (HEXIM P-TEFb complex subunit 1): Log2FC 2.56
- AAGAB (alpha and gamma adaptin binding protein): Log2FC 2.54
- CUL3 (cullin 3): Log2FC 2.48
- CTDSPL2 (CTD small phosphatase like 2): Log2FC 2.47
- GIPC1 (GIPC PDZ domain containing family member 1): Log2FC 2.46
- ZEB1 (zinc finger E-box binding homeobox 1): Log2FC 2.42
- TMEM161B (transmembrane protein 161B): Log2FC 2.42
- CNOT4 (CCR4-NOT transcription complex subunit 4): Log2FC 2.4
- PICALM (phosphatidylinositol binding clathrin assembly protein): Log2FC 2.37
- UBAP2L (ubiquitin associated protein 2 like): Log2FC 2.35
- ARHGAP21 (Rho GTPase activating protein 21): Log2FC 2.35
- ATXN2L (ataxin 2 like): Log2FC 2.29
- MAPK14 (mitogen-activated protein kinase 14): Log2FC 2.26
- FHL2 (four and a half LIM domains 2): Log2FC 2.25
- TMSB4Y (thymosin beta 4 Y-linked): Log2FC 2.25
- TMEM242 (transmembrane protein 242): Log2FC 2.23
- STX10 (syntaxin 10): Log2FC 2.2
- HIF1A (hypoxia inducible factor 1 subunit alpha): Log2FC 2.2
- ERBB3 (erb-b2 receptor tyrosine kinase 3): Log2FC 2.15
- PPP1R16A (protein phosphatase 1 regulatory subunit 16A): Log2FC 2.15
- WASL (WASP like actin nucleation promoting factor): Log2FC 2.1
- OTUD6B (OTU deubiquitinase 6B): Log2FC 2.03
- HSF1 (heat shock transcription factor 1): Log2FC 2.02
- LIN37 (lin-37 DREAM MuvB core complex component): Log2FC 2.02
- BCORL1 (BCL6 corepressor like 1): Log2FC 2.01
- SPATA13 (spermatogenesis associated 13): Log2FC 2
- METTL5 (methyltransferase 5, N6-adenosine): Log2FC 1.9
- KCTD9 (potassium channel tetramerization domain containing 9): Log2FC 1.9
- WDR81 (WD repeat domain 81): Log2FC 1.87
- SRGAP1 (SLIT-ROBO Rho GTPase activating protein 1): Log2FC 1.81
- NOSIP (nitric oxide synthase interacting protein): Log2FC 1.78
- CLEC11A (C-type lectin domain containing 11A): Log2FC 1.76
- CDKN2A (cyclin dependent kinase inhibitor 2A): Log2FC 1.71
- ANKRD23 (ankyrin repeat domain 23): Log2FC 1.65
- RB1 (RB transcriptional corepressor 1): Log2FC 1.64
- UPF3B (UPF3B regulator of nonsense mediated mRNA decay): Log2FC 1.62
- KMT2D (lysine methyltransferase 2D): Log2FC 1.58
- SPEN (spen family transcriptional repressor): Log2FC 1.5
